Organism: Homo sapiens
Source: Harmonizome dataset Carcinogenome Chemical Perturbation Carcinogenicity Signatures
Set type: small molecule perturbation
Association: gene-small molecule perturbation associations by differential expression of gene following small molecule perturbation
Measurement: gene expression by L1000 assay

Increased expression (21):
- SFTPB (surfactant protein B)
- JADE2 (jade family PHD finger 2)
- PPARG (peroxisome proliferator activated receptor gamma)
- AGL (amylo-alpha-1,6-glucosidase and 4-alpha-glucanotransferase)
- GPER1 (G protein-coupled estrogen receptor 1)
- CARMIL1 (capping protein regulator and myosin 1 linker 1)
- HERC6 (HECT and RLD domain containing E3 ubiquitin protein ligase family member 6)
- PIH1D1 (PIH1 domain containing 1)
- ST3GAL5 (ST3 beta-galactoside alpha-2,3-sialyltransferase 5)
- MYLK (myosin light chain kinase)
- MICALL1 (MICAL like 1)
- PRR15L (proline rich 15 like)
- INTS3 (integrator complex subunit 3)
- ABCC5 (ATP binding cassette subfamily C member 5)
- CHMP6 (charged multivesicular body protein 6)
- CDC45 (cell division cycle 45)
- CEMIP2 (cell migration inducing hyaluronidase 2)
- ABHD6 (abhydrolase domain containing 6, acylglycerol lipase)
- CXCL2 (C-X-C motif chemokine ligand 2)
- DYNLT3 (dynein light chain Tctex-type 3)
- DCUN1D4 (defective in cullin neddylation 1 domain containing 4)

Decreased expression (19):
CHMP4B, CCNB2, ZNF586, PKIG, LDHD, ZMIZ1, POLR2I, RFC2, PPP2R3C, CDC20, FBXL12, RPS5, C2CD5, ST6GALNAC2, ZDHHC6, ABCF3, TM9SF3, VAT1, TLR4

Gene list: CRCGN014_HEPG2_24H:B23
pregnenolone 21.26 um perturbation at 24 h in HEPG2 (Carcinogenome)
